Cyclosporin A_SW48
Homo sapiens, Harmonizome dataset Tahoe Therapeutics Tahoe 100M Perturbation Atlas

Cyclosporin A perturbation in SW48 cell line (Tahoe Therapeutics)

Set type: drug perturbation
Association: gene-drug perturbation associations by differential expression of gene following drug perturbation
Measurement: gene expression by RNA-seq

Increased expression (100):
- PTMA (prothymosin alpha)
- EEF2 (eukaryotic translation elongation factor 2)
- EGR1 (early growth response 1)
- PABPC1 (poly(A) binding protein cytoplasmic 1)
- ANXA1 (annexin A1)
- ACTG1 (actin gamma 1)
- GAPDH (glyceraldehyde-3-phosphate dehydrogenase)
- SLC2A1 (solute carrier family 2 member 1)
- ANXA2 (annexin A2)
- HSP90AA1 (heat shock protein 90 alpha family class A member 1)
- EZR (ezrin)
- RPL3 (ribosomal protein L3)
- RPS3 (ribosomal protein S3)
- AREG (amphiregulin)
- RPS6 (ribosomal protein S6)
- RPS8 (ribosomal protein S8)
- HNRNPA1 (heterogeneous nuclear ribonucleoprotein A1)
- LAMB3 (laminin subunit beta 3)
- HSP90AB1 (heat shock protein 90 alpha family class B member 1)
- SEMA3B (semaphorin 3B)
- P4HA1 (prolyl 4-hydroxylase subunit alpha 1)
- HSPA8 (heat shock protein family A (Hsp70) member 8)
- LDHA (lactate dehydrogenase A)
- DSPP (dentin sialophosphoprotein)
- RPS12 (ribosomal protein S12)
- CD9 (CD9 molecule)
- MPRIP (myosin phosphatase Rho interacting protein)
- TMSB10 (thymosin beta 10)
- LAMA4 (laminin subunit alpha 4)
- MYH9 (myosin heavy chain 9)
- SERPINB1 (serpin family B member 1)
- RACK1 (receptor for activated C kinase 1)
- LOC102724023 (glutamine amidotransferase class 1 domain containing 3B)
- ZFP36L1 (ZFP36 like 1 zinc finger CCCH-type)
- EMP1 (epithelial membrane protein 1)
- NR4A1 (nuclear receptor subfamily 4 group A member 1)
- RCOR1 (REST corepressor 1)
- HILPDA (hypoxia inducible lipid droplet associated)
- HSP90B1 (heat shock protein 90 beta family member 1)
- KRT18 (keratin 18)
- HNRNPA2B1 (heterogeneous nuclear ribonucleoprotein A2/B1)
- MYO5B (myosin VB)
- RPL23 (ribosomal protein L23)
- NDRG1 (N-myc downstream regulated 1)
- RPS19 (ribosomal protein S19)
- EPHA2 (EPH receptor A2)
- RPLP0 (ribosomal protein lateral stalk subunit P0)
- LOC112694756 (uncharaterized LOC112694756)
- RPS17 (ribosomal protein S17)
- RPL37A (ribosomal protein L37a)
- HSPA9 (heat shock protein family A (Hsp70) member 9)
- SCD (stearoyl-CoA desaturase)
- SET (SET nuclear proto-oncogene)
- HSPD1 (heat shock protein family D (Hsp60) member 1)
- RPL31 (ribosomal protein L31)
- RPS27A (ribosomal protein S27a)
- FOS (Fos proto-oncogene, AP-1 transcription factor subunit)
- RPS13 (ribosomal protein S13)
- SRRM2 (serine/arginine repetitive matrix 2)
- DDIT4 (DNA damage inducible transcript 4)
- SREBF2 (sterol regulatory element binding transcription factor 2)
- P4HB (prolyl 4-hydroxylase subunit beta)
- RPL35A (ribosomal protein L35a)
- SNX9 (sorting nexin 9)
- PDIA3 (protein disulfide isomerase family A member 3)
- EEF1A1 (eukaryotic translation elongation factor 1 alpha 1)
- SQSTM1 (sequestosome 1)
- GPRC5A (G protein-coupled receptor class C group 5 member A)
- YBX1 (Y-box binding protein 1)
- PRKDC (protein kinase, DNA-activated, catalytic subunit)
- HNRNPH1 (heterogeneous nuclear ribonucleoprotein H1)
- MKI67 (marker of proliferation Ki-67)
- PKM (pyruvate kinase M1/2)
- MGAT5 (alpha-1,6-mannosylglycoprotein 6-beta-N-acetylglucosaminyltransferase)
- BRD2 (bromodomain containing 2)
- PUM1 (pumilio RNA binding family member 1)
- TAF15 (TATA-box binding protein associated factor 15)
- CSNK1A1 (casein kinase 1 alpha 1)
- EEF1G (eukaryotic translation elongation factor 1 gamma)
- EIF4G1 (eukaryotic translation initiation factor 4 gamma 1)
- IGFBP3 (insulin like growth factor binding protein 3)
- OXSR1 (oxidative stress responsive kinase 1)
- RPS10 (ribosomal protein S10)
- RPS25 (ribosomal protein S25)
- S100A6 (S100 calcium binding protein A6)
- EIF1 (eukaryotic translation initiation factor 1)
- RPL8 (ribosomal protein L8)
- RPL17-C18orf32 (RPL17-C18orf32 readthrough)
- RPL11 (ribosomal protein L11)
- PARD3 (par-3 family cell polarity regulator)
- BAMBI (BMP and activin membrane bound inhibitor)
- FAT1 (FAT atypical cadherin 1)
- RPL19 (ribosomal protein L19)
- SF3B1 (splicing factor 3b subunit 1)
- PTPRF (protein tyrosine phosphatase receptor type F)
- RPL7 (ribosomal protein L7)
- RPL26 (ribosomal protein L26)
- MYH14 (myosin heavy chain 14)
- RPL7A (ribosomal protein L7a)
- S100A10 (S100 calcium binding protein A10)

Decreased expression (100):
HSPA5, RNF43, CD36, EGFR, PDE4B, CD55, TOP1, NT5DC3, MDM2, EVA1C, SIPA1L1, NAALADL2, PDE4D, NAMPT, COG5, YAP1, EXOC6B, ITFG1, FHL2, TXNRD1, GNAT3, FAM3C, ATXN1, AVL9, BRAF,
MPP2, SLCO1B3, SLC5A3, USP6NL, MON2, SEC24D, SGPP2, MTAP, KIAA0040, SCLT1, VCL, RTN4, GPAT3, TMTC2, SAMD5, SLC12A2, TGFBR2, BTBD9, COPB2, ZMYM2, G2E3, SDC4, STRN3, BMAL2, ITGA2,
EPC1, THSD4, ARL15, KITLG, RPS24, SMC5, UTRN, PARP14, PTBP2, TGIF1, TENM3, ZNF431, CEP95, KDM3A, JMJD1C, VPS37B, TET3, TMEM62, NT5E, FRMD5, HERC1, FER, CTNNA1, ZFR, NKTR,
DUSP4, KLHL28, KIFAP3, CFAP73, DDX50, POLR2A, TMEM263, SMURF1, MSI2, ETV5, PSMC1, CPEB2, PNISR, TGFB2, CUL1, SGO2, FLOT1, H1-4, GCC2, WDPCP, PTPN4, FBXL17, PRDM1, FBXO34, ATF6
